CRCGN009_HEPG2_24H:N17
Homo sapiens, Harmonizome dataset Carcinogenome Chemical Perturbation Carcinogenicity Signatures

9-ethyl-9h-carbazol-3-amine hydrochloride 1.27 um perturbation at 24 h in HEPG2 (Carcinogenome)

Set type: small molecule perturbation
Association: gene-small molecule perturbation associations by differential expression of gene following small molecule perturbation
Measurement: gene expression by L1000 assay

Increased expression (21):
- UBQLN2 (ubiquilin 2)
- CHMP6 (charged multivesicular body protein 6)
- DNAJB2 (DnaJ heat shock protein family (Hsp40) member B2)
- C2CD2 (C2 calcium dependent domain containing 2)
- INPP4B (inositol polyphosphate-4-phosphatase type II B)
- CLPX (caseinolytic mitochondrial matrix peptidase chaperone subunit X)
- NOTCH1 (notch receptor 1)
- SMARCD2 (SWI/SNF related BAF chromatin remodeling complex subunit D2)
- PPARG (peroxisome proliferator activated receptor gamma)
- GSTZ1 (glutathione S-transferase zeta 1)
- DIPK1A (divergent protein kinase domain 1A)
- LOC122526780 (uncharacterized LOC122526780)
- JADE2 (jade family PHD finger 2)
- ABCC5 (ATP binding cassette subfamily C member 5)
- TIMP2 (TIMP metallopeptidase inhibitor 2)
- MICALL1 (MICAL like 1)
- PRKCH (protein kinase C eta)
- MAP3K4 (mitogen-activated protein kinase kinase kinase 4)
- NOL3 (nucleolar protein 3)
- IKBKE (inhibitor of nuclear factor kappa B kinase subunit epsilon)
- DRAP1 (DR1 associated protein 1)

Decreased expression (30):
- ZDHHC6 (zDHHC palmitoyltransferase 6)
- ST6GALNAC2 (ST6 N-acetylgalactosaminide alpha-2,6-sialyltransferase 2)
- GNAS (GNAS complex locus)
- ZNF586 (zinc finger protein 586)
- PEG10 (paternally expressed 10)
- OXA1L (OXA1L mitochondrial inner membrane insertase)
- LRPAP1 (LDL receptor related protein associated protein 1)
- HSD17B11 (hydroxysteroid 17-beta dehydrogenase 11)
- RPIA (ribose 5-phosphate isomerase A)
- CCDC86 (coiled-coil domain containing 86)
- UGDH (UDP-glucose 6-dehydrogenase)
- EGF (epidermal growth factor)
- FASTKD5 (FASTK mitochondrial RNA regulator 5)
- IARS2 (isoleucyl-tRNA synthetase 2, mitochondrial)
- ZW10 (zw10 kinetochore protein)
- HYOU1 (hypoxia up-regulated 1)
- HACD3 (3-hydroxyacyl-CoA dehydratase 3)
- PDHX (pyruvate dehydrogenase complex component X)
- CTNND1 (catenin delta 1)
- RAI14 (retinoic acid induced 14)
- ATP6V1D (ATPase H+ transporting V1 subunit D)
- ISOC1 (isochorismatase domain containing 1)
- NR2F6 (nuclear receptor subfamily 2 group F member 6)
- DHRS7 (dehydrogenase/reductase 7)
- DNAI1 (dynein axonemal intermediate chain 1)
- DHX32 (DEAH-box helicase 32 (putative))
- VPS51 (VPS51 subunit of GARP complex)
- CDC50B (cell division cycle 50 P4-ATPase accessory subunit B)
- HMBOX1 (homeobox containing 1)
- HMGCS1 (3-hydroxy-3-methylglutaryl-CoA synthase 1)
